Gene set: ST14
Species: Homo sapiens
Database: Harmonizome dataset CM4AI KOLF21J CRISPRi Gene Perturbation Atlas
Description: suppression of tumorigenicity 14 (colon carcinoma). The protein encoded by this gene is an epithelial-derived, integral membrane serine protease. This protease forms a complex with the Kunitz-type serine protease inhibitor, HAI-1, and is found to be activated by sphingosine 1-phosphate. This protease has been shown to cleave and activate hepatocyte growth factor/scattering factor, and urokinase plasminogen activator, which suggest the function of this protease as an epithelial membrane activator for other proteases and latent growth factors. The expression of this protease has been associated with breast, colon, prostate, and ovarian tumors, which implicates its role in cancer invasion, and metastasis. [provided by RefSeq, Jul 2008] (NCBI Entrez Gene Database, 6768)
Set type: gene perturbation
Association: gene-gene perturbation associations by differential expression of gene A following perturbation of gene B
Measurement: gene expression by RNA-seq

Increased expression (217):
WNK3 ST6GALNAC1 NPPC OR4D9 LYZL6 RPA4 SLC5A11 ATP2B3 PPP1R14C ATP13A4 LPO PSTPIP1 CIBAR2 LAPTM5 SHISA3 CXorf65 SLC22A16 SH2D6 WEE2 OR10A6 SLC6A1 PNMA5 CD14 GPR6 GNLY
ALOX15 C1orf162 LRRD1 SCGN FETUB GRIA2 GYS2 CYP7A1 CHRNB4 LOC105378220 CFAP58 ZNF804B FGF8 METTL21C MUC22 OR1D2 CIITA ASPA GIMAP2 MEIKIN PTGER2 C2orf80 SLC28A2 DNASE1 SPDEF
PLCXD3 OR56B2 SPRR2F MLN PLCZ1 CEACAM8 DHFR NEDD4 LOC114841035 ZNF729 TCERG1L SPIC AVPR1B NOTCH2NLB CIMAP1D H2BK1 H3C3 CLXN DEPP1 SLURP2 FYB1 WDR64 XKR3 LY6H DTHD1
ACOT4 ACTL10 ACTL8 ZNF436 TMEM229A PLG ATP13A5 PCDHB11 THPO GAST ARMCX5-GPRASP2 SELL FAM107A HNF1A FAM131C CAPN8 C1QL2 MSX1 DNAI1 HOXB3 ART4 EMP1 IL36R MEFV AKNAD1
CTAGE9 CXCR5 HHATL BTNL3 HSD17B13 CEBPA OR56A3 BRDT ENDOU A3GALT2 TP53AIP1 APOH FEZF2 PCDHGA7 C15orf61 KCNN4 GALNTL5 TEX29 TTC22 EOMES HPGDS GPR150 TSPAN19 NKX6-2 CSDC2
CTSS ZC3H12D TG RIPPLY2 ABCC11 HLA-DQA1 TBX1 ISL2 DMTN NTSR2 ANXA8 PAFAH1B1 CEACAM21 ITPKA PADI4 ANKRD2 DUOXA1 KCNH8 HEPACAM POTEF CLNK DSPP FAM199X TBCK PRR35
GLYAT ROM1 SLC22A13 LOC390937 POLR3H ZFAT DPY19L2 DCTN4 MLLT3 NPM3 KAT6A SLC36A2 TYMS AFAP1L1 GRK5 GGH BTK DEFB134 MSANTD1 EAF1 PPCDC RAB40B APH1A TJP2 PML
SQLE TRPM7 ERCC4 ZFAND5 EIF3H ZNF112 DAGLB GALK2 MTURN SLC41A2 UBE2Q2 SCLY ELOVL6 PIF1 MPHOSPH10 NDUFAF5 DPH5 ASF1B DAB1 GVQW3 PRDM11 PRIM2 SCAP BTBD17 SNAI3
DOLK FZD4 RBM42 ZNF827 SLC6A8 SPC25 SVBP SMARCA1 GPR82 PPL PHF11 SYT1 WBP1 BBS7 DDX25 ACSS2 UPP1

Decreased expression (122):
TEKTIP1 SRL TNN NAGS ZHX1 ZFP3 ADM5 SLC31A2 ZSCAN22 SLC28A1 SMIM38 METAP1 ITGB1BP2 PITX3 SEMA6D HES3 ACCS PAX6 SLC22A9 STK31 F7 TACC1 RIMBP2 LCN12 SLC26A8
CFL2 H4C12 PEAK3 TMEM225B CSP2 TAFA3 FIMP1 HSPA8 LBHD1 MLANA PTRHD1 TMEM179 C1QL3 GAPDHS PCDHB13 CPED1 DNAJC6 TPRKB LOC122526780 EIF4E1B HTR1E ADAM7 ARR3 SEMA7A AQP4
ARHGAP42 FOXP2 PCDHGB1 FLVCR2 CDK20 ZNF133 HS6ST2 IGF2R ZCCHC12 ZNF276 DTX3 SDHAF3 CCDC78 SLC44A4 RINT1 CUTA DNAH2 NOMO1 PRDM10 CSMD2 GLMN PTPRU IRS2 B3GALT6 ARHGAP21
GLI3 ST14 NRP2 NCF2 FAF2 WDR91 MECP2 IL17C DAZAP2 KLHL9 RMC1 LDLRAD4 DAG1 YBX3 MYL6 ZNF766 RABEP2 SERTAD2 GABBR1 WBP2 C8orf76 FABP7 MXD3 STAU1 FGFR3
DNM1L HARBI1 VEZF1 HTATSF1 ANKRD45 FRAT1 PROCA1 ZDHHC9 ANXA3 SLC45A1 UBXN2A CYLD FAM162B TKT DOCK1 CAMSAP2 CNMD WBP4 ZBTB1 BPNT1 INTS7 TPP1
